Organism: Homo sapiens
Source: DSigDB
Evidence: expression signature from Connectivity Map microarrays

Down in MCF7 cells (2):
ATM, ZNF652

Up in MCF7 cells (1):
- RCC1 (regulator of chromosome condensation 1)

Compound: isoxicam
